# Drospirenone_NCI-H2122

Organism: Homo sapiens
Source: Harmonizome dataset Tahoe Therapeutics Tahoe 100M Perturbation Atlas
Set type: drug perturbation
Association: gene-drug perturbation associations by differential expression of gene following drug perturbation
Measurement: gene expression by RNA-seq

Drospirenone perturbation in NCI-H2122 cell line (Tahoe Therapeutics)

Increased expression (100):
KMT2E, CD55, HIVEP2, ZFAND3, DST, GSK3B, HMGA2, MGAT5, PGK1, EEF2, BNIP3L, VMP1, NFKBIZ, UBR5, VCL, PDE4B, HNRNPC, RUNX1, AGAP1, MACC1, GARS1, ASAP1, DNAJC5, NUP58, PRRC2B,
NEDD4L, ANKRD10, HERC4, ZNF292, SPTBN1, WAC, PPFIBP1, CSDE1, FMNL2, TJP1, FAT1, SOS1, ARHGAP32, SREBF2, LRBA, MTMR3, UBR4, MYH9, ELL2, ARHGEF12, SRRM2, PDPK1, HSP90AB1, KYNU, SNX9,
LPP, MPRIP, ITPRID2, OSBPL9, AFF1, FNBP4, AFF4, ZC3H11A, FYN, NCKAP1, RAP1B, CHD1, IMMP2L, DIAPH2, SLC2A1, HNRNPA1, LRRFIP1, PCDH7, HSP90B1, NKD1, USP9X, BPTF, OSBPL10, MYCBP2, IGFBP3,
PLEC, HSPA9, POLR2A, CRIM1, ATP13A3, ANKHD1, CSNK2A2, PATJ, HM13, PHLDA1, PAPOLA, ATXN1, NLGN1, PRELID2, SCAF11, NPAS2, KLC1, RNMT, SMG1, MED13, SNX14, RPL3, SRGAP1, PRRC2C, YBX1

Decreased expression (100):
GAPDH, MT2A, VIM, TMSB10, AK1, ZC3HAV1, ATP2C2, B2M, PRKCA, BACE2, FTL, RPL19, NAP1L1, ATOSA, CALU, TM4SF1, PKM, PITPNC1, JMJD1C, RIGI, CD44, TPT1, METTL15, TMEM165, MXD1,
FNDC3B, LAMB3, MARCHF6, KRT19, S100A10, NR3C1, ARHGAP12, RPLP1, HLA-B, CDCP1, ESYT2, TBC1D5, RPL34, ZNFX1, MBNL2, TMPRSS4, RPS11, NPEPPS, CEACAM5, ZNF638, BNIP3, SMURF1, SEC31A, MAP2K1, NF1,
RPS21, CEMIP, RPL35A, RNF149, KLF6, RPL17-C18orf32, CSTB, RPS3, PFKFB3, RPS19, ENO1, MAP4, PTMA, CAPN2, WSB1, STAT1, DDX17, CMIP, S100A9, LIMA1, UQCRB, RNF213, SUPT3H, TPI1, ANTXR2,
AKAP13, CANX, GNAS, MDM2, AFAP1, MCTP2, EPS15, ERO1A, RAB22A, SAMD4A, AP3B1, RORA, SLC24A3, PDIA3, RRBP1, KATNBL1, MTDH, STAU1, RTN4, ZSWIM6, DLG1, HLA-A, FOXP1, ARHGAP21, ZMYND8
